GSE171269 1 V 0 PIOGLITAZONE MOUSE
Mus musculus, Enrichr library RummaGEO DrugPerturbations 2025

Study: GSE171269
Set type: genes differentially expressed after treatment with a drug or compound
Resource: https://rummageo.com/

Up-regulated or higher (211):
Lipg, Nutf2, Smim3, Abhd2, Kcnab3, Pdxp, Nhlrc2, Pax8, Mroh9, Sack1f, D130043K22Rik, Ttpa, Chrna2, Rab30, Ppp1r1b, Apoa4, Adora1, Ppef1, Gmfg, S100a13, Ttc23, Ankrd40cl, Plekha8, Khk, Slc16a13,
Sult1a1, Bche, Enpep, Actg1, Entpd5, Clmp, Maoa, Zfp423, Enc1, Pctp, Rnf170, Kif1b, Ccdc120, Fst, Slc25a27, Fblim1, Qtman, Colgalt1, Hcls1, Fmo1, Clint1, Lrtm2, Ddit4, Catsperz, Fmo3,
Slc15a4, App, Myo1d, Sema5b, Syt3, Mgst3, Gpr39, Lipa, Nr1i3, Abcc4, Mfsd2a, Gpat3, Wdr73, Slc39a5, Nmrk1, Rasl10b, Ppp1r3b, Gprasp3, Pkm, Cers6, Slc17a1, Gpnmb, Aco2, Mmp7, Nqo1,
Vldlr, Nrp2, Mat1a, Ak4, Tbx19, Pla2g15, Klhl35, Rsph4a, Tnfrsf19, Pls1, Fmo2, Pex11a, Eda, Treh, Ephb2, Mogat2, Lpxn, Armc12, Igf2bp2, Folh1, Stard5, Pdk1, Slc34a2, Stap1, Nt5e,
Lamb3, Gzma, Chchd6, Id1, Pla2g4f, Shbg, Hcst, Dst, Tmem61, Capg, Zfp608, Wwc2, Spire2, Idh2, Rag2, St3gal6, Slc8a2, Tectb, Gal3st1, Rgs8, Cdc14a, Sema3b, Nr1i2, Sbk1, Rnd2,
Scart1, Cytip, Tmem52b, Aifm2, Extl1, Slc16a5, Hycc1, Slc51b, Slc16a7, Hdc, Fbxw9, Vac14, Hsd17b3, Ptp4a3, Syt4, Kdsr, Adamts1, Akr1d1, Pde4d, Stk39, Stambpl1, Serpinb10, Abcd2, Dhrs7, Clstn3,
Ier3, Slc5a9, Lacc1, Cyp17a1, Cbr1, Spatc1, Mctp1, Cxcl12, Ubd, Otud7b, Cdkn1c, Ptpru, Itga4, Ptgs2, Tcim, Vwa3b, Rapgef5, Vnn1, Rorc, Tsc22d3, Pigv, Tmem98, Acadm, Crybg2, Fgf21,
Stk10, Neu3, Lmo7, Rcan2, Plekha1, Adcy6, Prelid2, Arhgef9, Pex19, Mfn2, Tenm3, Tceal8, Rdh16, Clcf1, Atp1a4, Csdc2, Rimkla, Ak8, Slc16a8, Ten1, Rundc3b, Gpam, Mroh8, Cyp39a1, Atl2,
Cebpd, Pmm1, Robo1, Hccs, Adrb2, Sulf2, Fut1, Parp16, Lrtm1, Cd36, Cyba

Down-regulated or lower (239):
Aatk, Abcb11, Acox3, Acsl6, Adgrf1, Adrb3, Agl, Ankrd33b, Arhgap26, Arhgap29, Atp8b1, Bbs4, Bhlhe41, Blnk, Bok, Brip1, C6, Cables1, Calcr, Capn8, Card10, Carmil1, Casd1, Casp3, Castor2,
Cbfb, Ccdc8, Cd276, Cdk19, Cdkal1, Cfap418, Cgn, Chl1, Chlsn, Chmp7, Cilk1, Cnmd, Col25a1, Colgalt2, Cops7b, Creb5, Creld1, Cspg5, Cyp2u1, Cyp7b1, D630045J12Rik, Dalrd3, Dedd2, Deptor, Derl3,
Dhx33, Dkk4, Dpy19l3, Dusp11, Dynlrb2, E2f7, Efna3, Eif4ebp3, Elovl3, Enho, Ern1, Fam184a, Fermt2, Fgfr1, Fkbp11, Fmn2, Foxn3, Foxo6, Foxp1, Foxq1, Frrs1, Fzr1, Galc, Gorasp1, Gpx5,
Gramd1c, Grm8, Gse1, Gtf2ird1, Gtpbp4, Hdac1, Hes6, Hmx1, Hps4, Hsd17b2, Hsd3b7, Hsf1, Hsp90aa1, Htra4, Id2, IFI27L2, Ikzf4, Inpp4a, Ints8, Ireb2, Irf5, Irf6, Irx1, Kcnk10, Kctd15,
Kdm3a, Kdm5b, Kdm6b, Klhl2, Krt80, Lama3, Lancl1, Lgr4, Lifr, Lin9, Lrig1, Lrp3, Ltk, Mapk15, Mapkapk3, Mcm10, Mettl27, Midn, Mlxipl, Mn1, Morn4, Moxd1, Mrnip, Msx1, Myh10,
Myo1e, Naa80, Neil2, Nfix, Nhej1, Npr2, Nr1d1, Nrg3, Nudt7, Ocln, Osgin1, Pcbp4, Pcmtd1, Pdilt, Pheta1, Phlda1, Pim1, Plekhj1, Plxnb2, Poli, Ppp1r14a, Ppp1r9a, Prdm10, Prpf18, Prr12,
Prr18, Psma1, Ptch1, Rapgef4, Raph1, Rassf3, Rd3, Recql5, Rgs3, Ror1, Rrp9, Sdf2l1, Sdr42e1, Sdr9c7, Sel1l3, Sema3e, Serpina12, Serpina9, Serpine2, Sertad4, Sh2b2, Shisa7, Shtn1, Sipa1l3, Slc12a5,
Slc17a2, Slc30a5, Slc35e3, Slc66a1, Slco2a1, Slco5a1, Smc5, Snrnp48, Snrpa, Snx22, Sorbs2, Sort1, Spata22, Sphkap, Ssbp3, Stat6, Stk38, Stx4a, Styk1, Susd4, Tada1, Tbc1d22b, Tbc1d30, Tbcel, Tbx6,
Tcp11l2, Tes, Tfap4, Tff3, Thra, Tirap, Tmem125, Tmem161a, Tnik, Tnk2, Tnks2, Trappc11, Trp53, Tspan33, Ttc39c, Tuft1, Txk, Txlna, U2af2, Ube2ql1, Ube2u, Upf1, Upp2, Uros, Usb1,
Usp8, Veph1, Wif1, Wipi1, Wnk4, Xiap, Xkr6, Ypel3, Zfp217, Zfp445, Zfp692, Zfyve26, Zkscan7, ZNF384
